Gene list: CPC014 MCF7 6H-s1169-10.0
Species: Homo sapiens
Database: Enrichr library LINCS L1000 Chem Pert
Set type: genes differentially expressed after treatment with a drug or compound
Resource: https://clue.io/

Up-regulated or higher (10):
SYNE2, ALDH7A1, CAPN6, CCND2, LOX, C2CD5, ZNF821, ZNF83, ZNF862, ENDOU

Down-regulated or lower (6):
- BPESC1 (blepharophimosis, epicanthus inversus and ptosis candidate 1)
- CYLD (CYLD lysine 63 deubiquitinase)
- IRF5 (interferon regulatory factor 5)
- KLHL21 (kelch like family member 21)
- MELK (maternal embryonic leucine zipper kinase)
- YRDC (yrdC N6-threonylcarbamoyltransferase domain containing)
